XBP1 KO MOUSE GSE40273 CREEDSID GENE 1060 DOWN
Mus musculus (genes given as human orthologs), ChEA3 benchmark signatures

Content: genes that go down after a single transcription factor is knocked out, knocked down or overexpressed (GEO study)

Genes (293):
ACTB ACTG1 ACTR2 ADAMTS6 ADD3 ADGRE5 AFF4 AHCYL2 AIRN AKAP13 AKT3 ANKRD44 ARHGAP15 ARHGEF1 ARIH1 ATF2 ATF7IP ATP11B B2M BTLA CAPZA2 CCND2 CD164 CD2 CD2AP
CD47 CD52 CD53 CDC42 CDKN1B CELF1 CFLAR CHD2 CHD3 CLK1 CMAHP CNOT6L CORO2A COX20 CSNK1A1 CSNK2A1 CTLA4 CUL3 CYLD CYTIP DAZAP2 DCAF17 DDX17 DDX5 DDX6
DENND1B DGKA DHX36 DISP1 DOCK10 DOCK11 DOCK2 EDEM1 EIF1 EIF4A1 EIF4A2 EIF4G2 EMG1 ESYT1 ETNK1 ETS1 FBXL17 FOXP1 FUBP1 FUS FYB1 GAS5 GATA3 GBP4 GDI1
GIMAP3P GIMAP4 GIMAP6 GLS GMFB GNAI3 GPR174 GPR52 GTF2A2 H2AZ1 HERC4 HNRNPA1 HNRNPA2B1 HNRNPA3 HNRNPD HNRNPH1 HNRNPK HNRNPL IFT80 IKBKE IKZF2 IL2RA IL2RG IMP3 INPP4B
ITGA6 ITGB2 ITPR2 KBTBD11 KDM7A KLF3 KLHL24 KPNA4 KRAS LCOR LEF1 LNPEP LRCH3 LSM14A LUC7L2 LUC7L3 MACF1 MACROH2A1 MALAT1 MAPK1 MARCHF7 MATR3 MBNL1 MCL1 MDM4
MED15 MGST2 MID1 MPLKIP MSI2 MSL2 MT-CO2 MTMR3 N4BP2L2 NCOA3 NDUFC2 NFATC3 NFKBIA NLRC5 NR2C2 NRIP1 NSD3 NUP153 OGA OGT OTUD4 PABPC1 PAN3 PAPOLA PDCD4
PDS5A PECAM1 PELI1 PGLYRP1 PHF21A PICALM PIGT PIK3CA PIK3R1 PNRC2 PPP1CB PPP1R12A PPP3CB PRKCH PRKCQ PRR14L PSENEN PTPRC PUM2 PYHIN1 RAB10 RAB1A RAB8B RABGAP1L RACK1
RAPGEF6 RASA3 RASGRP1 RB1 RBM25 RBM38 RBM39 RBM4 RBM5 RC3H2 REL RGS1 RIPOR2 RN7SK RNF114 RNF213 RNY3 RPL12 RPL22L1 RPL23A RPL35A RPL37 RPL39 RPS11 RPS17
RPS20 RPS23 RPS26 RPS29 RSBN1L RSRP1 S1PR1 SAMD9L SAMHD1 SATB1 SDCBP SDHA SELL SERBP1 SERINC3 SERINC4 SERP1 SETX SF3B1 SIDT1 SKIL SLC35G1 SLC37A3 SLC38A2 SLFN5
SMAD4 SMC4 SMCHD1 SNORA16A SNORA3A SNORD104 SNORD14D SNORD14E SNORD15B SNORD22 SNORD32A SNORD33 SNORD34 SNORD47 SNORD57 SNORD61 SNORD73A SNORD73B SON SP100 SRPK1 SRRM2 SRSF5 SRSF6 STAT1
STT3A TAX1BP1 TBL1XR1 TCF12 TECR THRAP3 TLR1 TM9SF2 TM9SF3 TMEM123 TMEM64 TNFRSF14 TNFRSF18 TNIK TNPO1 TNRC6A TNRC6B TPT1 TRAM1 TRIM5 TRIP12 TRPC4AP TSPAN32 TUG1 TUT7
TXNIP UBE2D3 UBE2H UBE2K USP3 UTP3 WAPL WDR26 XBP1 XIST XPO6 YME1L1 YWHAZ ZBTB7B ZC3HAV1 ZFR ZMYM2 ZYG11B
